Gene list: Levallorphan-Tartrate
Species: Homo sapiens
Database: Enrichr library LINCS L1000 Chem Pert Consensus Sigs
Set type: genes differentially expressed after treatment with a drug or compound
Resource: https://maayanlab.cloud/sigcom-lincs/#/Download

Up-regulated or higher (242):
ACAT2, AKAP12, ALDH6A1, AMACR, ANKRD28, ANOS1, ANPEP, APBB2, ARG2, ARHGEF3, ARHGEF6, ARMCX2, ATP8A1, BASP1, BPIFA1, C2, CAPN2, CAPN3, CAV1, CCDC86, CCN2, CCNB2, CCNE2, CD320, CD44,
CD58, CD74, CDC20, CDCA4, CEACAM1, CHSY1, CLDN7, CLDND1, CPB1, CPNE1, CPVL, CRABP1, CST3, CXADR, CXCL14, CYBRD1, CYCS, CYP4B1, DAP, DCLK1, DIRAS3, DMBT1, DNAJB6, DUT, EFNA1,
EHD3, ELK3, ELP1, ENPP1, ENPP4, ENTPD3, ERG, ETV1, FABP1, FAH, FASTKD5, FGF13, FKBP11, FNDC3B, FOLR1, FRZB, FSD1, GCNT1, GEM, GIMAP6, GPRC5A, GRN, GSTA1, GTPBP8, GUCY1A1,
GULP1, GYG1, HAT1, HGF, HSD17B11, HSP90AB1, ICAM4, IFI27, IFITM3, IFRD2, IGFBP5, IKZF1, IL6R, IQGAP2, IRAK3, IRS1, IRS2, ISG20, ITGA6, ITGB4, ITM2A, ITM2C, JAG1, KCNN2, KCNS3,
KHDRBS3, KLF11, KLK3, KRT15, LAIR1, LAMC2, LAPTM4B, LGALS3, LIMS1, LOX, LXN, LY96, MACF1, MAF, MAGED1, MAGOH, MAN1A1, MAST4, MBOAT7, MCM2, ME2, MERTK, MFNG, MICB, MKKS,
MMP9, MPHOSPH8, MS4A3, MSLN, MSMB, MT1G, MTHFD1, MYO5C, NEFH, NETO2, NKX3-1, NMRK1, NPTX2, NPY1R, NR2F2, OGDH, OLFM1, OLFM4, PAN2, PARM1, PCLAF, PCNA, PDGFC, PDGFRL, PDK3,
PDZK1, PEPD, PIK3R4, PIP5K1B, PKIA, PKM, PLA2G2A, PLS1, POLG2, PPP1R11, PRKACB, PRUNE1, PSAP, PTGER2, PTGER4, PTN, PXN, RAB38, RBBP8, RETREG1, RGS16, RGS3, RHOBTB3, RIPOR2, RNF167,
RPP38, RPS6KA2, RRAGD, RRS1, SAP30, SCAND1, SDC2, SELENBP1, SELENOP, SERPINA6, SERPINE1, SERPINI1, SF3B4, SFN, SFRP4, SHROOM2, SIX1, SLC17A5, SLC24A3, SLC26A2, SLC6A14, SMAD1, SMURF2, SMYD2, SNCA,
SOD2, SPINK2, SPOCK1, SPR, ST6GAL1, STATH, STEAP3, STK38, SULT1C2, SVIL, SYNJ2, SYT1, TAB2, TARBP1, TBPL1, TCIM, TENT5A, TFEC, TFF1, TGIF1, TGIF2, TKT, TMBIM1, TMSB15A, TNFRSF12A,
TNFRSF21, TNFSF4, TPBG, TPD52L1, TPP1, TRIB1, TRIB2, TRIM36, TSPAN1, TSPAN8, TXNL4B, TYMS, UTRN, VLDLR, WASHC4, WDR7, WFDC2

Down-regulated or lower (247):
DHRS2, SERPINB7, PPL, S100A7, VCAM1, OPN3, FABP7, SLC25A14, GADD45B, CYB5A, VTCN1, PTGIS, PHACTR1, KLK10, RUBCNL, RBP4, NR2F1, OFD1, GSTM3, PLAAT3, KMO, BMP4, GPM6B, ECM1, HBB,
SQLE, DDAH1, EI24, SPOP, TM4SF4, CLIP2, FOXF1, DEGS1, KCTD12, MFAP5, DHRS3, SORBS3, ADD3, TPM2, SYNM, RPIA, CCL4, HPGD, EMP2, ANXA10, PRAME, ALDH1A2, FHL1, CEBPZ, FGB,
PPM1B, IDE, ABLIM1, SCRG1, SERPINB2, P4HA2, DZIP1, HOXC10, CXCL5, SPAG16, PGGHG, RPS5, FGG, MEIS2, RAMP3, DUSP2, CALD1, APBA2, FLG, EPN2, TNFAIP2, POLR3K, SAR1A, ADGRG6, KDM3B,
SIRT3, RFC3, IRAK1, ANXA13, HSPA2, GUK1, DSG1, CALB1, ADM, ALB, STC2, COL6A1, MANSC1, HMGCS1, HOXC4, CRIPT, MPDZ, CUL4B, KRT81, TRAPPC2, KCNJ16, EHD2, PDCD4, CCNB1, POMP,
COL5A2, RGCC, SCEL, LY6D, FXYD2, PPP2R3C, ZNHIT1, DDIT3, ERCC5, DIPK1A, ACAA1, ISLR, LCK, ADO, FXYD5, SEC14L1, CD1E, ADGRL2, LILRA4, TKTL1, CCL19, NPRL2, LEPR, PTCH1, ANO1,
USP7, HNRNPH3, PTGS1, NEUROD1, HMG20B, C3, SRD5A1, VWA1, CDH13, RAB6A, FABP4, FAM149A, QPCT, PAX5, COL6A2, SCNN1A, SRC, SUCLA2, PSMD10, EREG, GPATCH8, MTMR1, GSTP1, SULF1, P3H2,
IRF8, AOC1, CEP57, BCHE, JPT2, CSF2RB, NCOA3, PCCA, CX3CL1, UCHL3, RMND5A, CASD1, CST6, UBE2M, EXPH5, GPX2, CALML5, PKD1, MS4A1, CDC16, PIP, TGFBI, BLNK, BCL7B, PLXNB2,
LAMB1, IGFBP4, RELB, LEF1, NID2, PIH1D1, ZNF423, TCFL5, TCL1A, HMGB1, AEBP1, SPRY2, GSTT1, NUP62CL, G0S2, COL1A2, TCL1B, ALDH3A1, LSM8, FGA, GNG11, TPD52, LCE2B, DCHS1, HEY1,
AKR1B10, SLPI, TCF4, DKK1, SHMT2, CX3CR1, AUTS2, ERBB4, WNT5A, RRN3, RAD51AP1, APOD, GSTA4, COX7A1, HILPDA, CHMP4A, CETN2, NRXN2, TRPS1, SPTLC2, DSP, TERT, PROM1, DOCK9, VDAC1,
GPM6A, MARCKS, JCAD, POLR2J, CHST15, RAB40B, CTNNB1, COQ8A, NAXD, LRRC15, DPYSL3, VASH1, EGR2, ARL6IP1, PDZK1IP1, CDSN, SLURP1, MICALL1, COL4A6, ELOB, NNMT, NAMPT
